Organism: Rattus norvegicus
Source: Enrichr library DrugMatrix
Set type: genes differentially expressed in rat or human cells and tissues after a compound
Resource: https://ntp.niehs.nih.gov/drugmatrix/

Up-regulated or higher (326):
Abhd8, Abi1, Acta2, Acyp1, Adgre5, Adora3, Adss2, Aif1, Ak3, Anapc11, Anapc5, Apoe, Arl6ip5, Arpc1b, Atp1b1, Atp5f1a, Atp5f1c, Atp5f1d, Atp5mc1, Atp5mc3, Atp5mf, Atp5pb, Baat, Babam2, Bach1,
Banf1, Baz1b, Bin1, Brd2, Btf3, Bzw2, C17h6orf62-ps1, C1qb, C1qbp, C1qc, C1s, C2, Canx, Ccnd2, Ccr7, Cct2, Cd36, Cd5, Cd53, Cd74, Cd8a, Cdc42, Cdh1, Cdk19, Ceacam9,
Chordc1, Chst10, Cic, Cisd1, Cks2, Clic2, Clk4, Cln6, Cltc, Clu, Col4a1, Copb2, Cops9, Coro1b, Cotl1, Cox7b, Cp, Creld2, Csrp1, Ctsc, Ctsh, Ctsz, Cxcl10, Cxcl11, Cxcl9,
Cyb561a3, Cycs, Dazap1, Ddx1, Ddx21, Ddx39a, Degs1, Dek, Dnaja2, Dnajc9, Dynll1, Eef1b2, Eef1g, Efr3a, Eif2s2, Eif3a, Eif3g, Eif3h, Entrep3, Esd, Ewsr1, Fam111a, Fam120a, Fbln5, Fos,
Fundc1, G3bp2, Gabarap, Gars1, Gbp2, Gdi2, Gja1, Glod5, Glul, Gspt1, Gsta3, Hand1, Hk1, Hmgb1, Hmgb2, Hmgn1, Hmox1, Hnrnpa1, Hnrnpf, Hnrnpm, Hspa5, Hspa8, Hspe1, Il2rg, Il6st,
Inpp5b, Irf1, Irf2bpl, Irf7, Isy1, Jak3, Kars1, Kifc1, Pnp, Lamp1, Lamtor2, Laptm5, Lck, Ldha, Ldhal1, Lgals3bp, Limd2, Litaf, LOC100910973, LOC120101643, Lrg1, Lrp1, Ltbp4, Lypla2, Maf,
Manf, Mfge8, Micos10, Minpp1, Mpc1, Mrfap1, Mrpl9, Mrps5, Mrto4, Mtdh, Mybl2, Nap1l1, Ncoa1, Ndfip1, Nek7, Nfib, Nlgn2, Nme2, Npc2, Npm1, Npy, Nr1h3, Nr2f2, Nsa2, P4hb,
Pabir1, Pacc1, Pcbp1, Pdia3, Pdia4, Pdpk1, Pecr, Pfdn1, Pfdn2, Pfdn5, Phb2, Pik3cd, Pklr, Plaa, Plaat3, Plpp3, Pofut2, Pold4, Pon2, Postn, Ppa1, Ppp1ca, Ppp1cc, Ppp1r9b, Ppp2cb,
Ppp3ca, Prdx1, Prdx4, Prps1, Psma4, Psma5, Psmb3, Psmb4, Psmb7, Psmb9, Psmc2, Psme1, Psme2, Psme3, Ptcd3, Pts, Pum2, Rab11b, Rab3ip, Rab5if, Rad23b, Ran, Rbbp7, Rbck1, Rbis,
Rbm3, Rere, RGD1309362, RGD1563521, Rita1, Rnf114, Rnh1, Rpl13a, Rpl21, Rpl23, Rpl29, Rpl32, Rpl35a, Rps10, Rps17, Rps19, Rps5, Rps8, Rpsa, Rrm1, Rsrc2, Rtcb, Samd9, Sarnp, Sdf2l1,
Selenof, Selenop, Serp1, Serping1, Serpini2, Sert1, Sfpq, Shisa5, Shmt2, Slc25a3, Slc7a9, Slpi, Smap2, Snrnp200, Snrpel1, Sod1, Son, Spop, Srsf5, St3gal6, Stat1, Stk38, Stmn1, Stt3b, Sub1,
Syvn1, Tacr1, Tagln, Taldo1, Tap1, Tardbp, Tbca, Tceal8, Tcf4, Tcf7, Tcof1, Tcp1, Tfdp1, Tfrc, Tgfbr1, Tgoln2, Thada, Timm13, Timm23, Timm8a1, Timp2, Tln2, Tmbim6, Tmed2, Tmem176a,
Tmem50a, Tmpo, Tpm4, Tram1, Trap1, Trir, Trnt1, Trrap, Tsc22d1, Tspan3, Tubb4b, Tubb5, Txn1, Uba2, Ubl3, Uqcrh, Usf2, Usp14, Vamp4, Vamp5, Vdac2, Vegfa, Ybx1, Zc3h15-ps3, Zfp36l1,
Zfp638

Down-regulated or lower (274):
Abcb6, Abtb1, Acox3, Acsl4, Adra1b, Adrb2, Akr1a1, Akt2, Alad, Alas2, Alox15, Alox5ap, Alpk3, Amy2-ps2, Anapc2, Anxa1, Ap1s2, Arhgap27, Arrdc1, Asic3, Asxl1, Atosb, Atp1a3, Atp6v0b, Bcas2,
Bnip3l, Bpgm, Bst1, Btg2, C1h11orf58, C1qa, C9h2orf69, Calm2, Capg, Capn15, Ccl6, Ccnt2, Cd37, Cdc25b, Cdr2, Cela1, Cert1, Cfl1, Chtop, Clec4a3, Clps, Cndp1, Cnp, Cox7a2l, Cpa1,
Cpb1, Cpeb4, Creg1, Ctrl, Cxcl12, Cyp1a1, Dapk1, Ddx24, Dennd4b, Dennd5a, Dhrs1, Dhrs11, Diaph1, Dohh, Dusp2, Dusp7, Eef1e1, Efnb3, Eif4e2, Eif5, ELA2, Emb, Etnk1, Exoc3l4, F5,
Faap24, Fcmr, Fcna, Fcnb, Fech, Fhl1, Flna, Fnbp4, Foxn3, Fth1, Furin, Gadd45a, Gatad2b, Gclm, Gda, Gga3, Ghdc, Gldc, Gle1, Gp2, Gpcpd1, Gpha2, Gpnmb, Gpsm3, Gsap,
Gsta2, Gstt3, Haus4, Hck, Hdac1, Hfe, Hipk1, Hmga2, Hnrnpk, Hopx, Hrg, Icam2, Ifngr1, Ifrd2, Il16, Imp3, Ip6k1, Irf9, Isca1, Jchain, Jkamp, Jun, Katnbl1, Kcna2, Kel,
Khk, Laptm4b, Lcp1, Leng9, Lgals1, LOC366772, LOC498277, LOC641523, LOC685548, Lrba, Lsp1, Lyl1, Lyz2, Mat2b, Mgat3, Mier1, Mkrn1, Mmp14, Mob2, Mpp1, Mpst, Ms4a7, Mtmr10, Mtus1, Ndel1,
Ndufs7, Nedd4l, Nfe2, Nptxr, Nsmaf, Nup153, Nxt1, Ostf1, Pcmtd2, Pgam1, Pgap6, Pip5k1c, Pkd2, Pkib, Pla2g1b, Plac8, Plcg1, Pld2, Pola2, Popdc2, Ppp4r3a, Prdx2, Prf1, Prg2, Prph,
Prpsap2, Psmd11, Ptpn18, Ptpn6, Ptpn7, Rab11a, Rab24, Rab29, Rab8b, Rack1, Rai14, Rapsn, Rasa3, Rec114, Rexo4, RGD1561181, RGD1564906, Rgr, Rhoc, Rmnd5a, Rnasel, Rnf10, Rpl10, Rpl10a, Rpl12,
Rpl39, Rps11, Rps15, Rps3a, Rps6, Rrp7a, Rsad2, RT1-Da, Rtl8a, S100a4, S100a9, Sar1b, Sec11a, Selenbp1, Septin5, Setd1a, Sft2d1, Sh3bgrl3, Skap2, Slc4a1, Slc7a12, Slc7a7, Slk, Smad5, Smco4,
Smim14, Smox, Snx3, Sparc, Spon2, Srrm2, Stat2, Stk10, Stmp1, Stradb, Stx1b, Sycn, Tagln2, Tbce, Tcp11l2, Thpol1, Tln1, Tmcc2, Tmed10, Tmem134, Tnf, Tns1, Tp53, Tpm2, Tpt1,
Trak2, Trim5, Tuba1b, Txnip, Tyrobp, Ube2b, Ube2r2, Ubqln4, Ucp2, Uhrf2, Unc93b1, Urod, Use1, Usp2, Vps51, Wbp2, Wipf1, Xpo7, Ybx3, Ypel3, Ypel4, Zcchc7, Zg16, Zranb3

Gene list: Cytarabine-487 mg/kg in Saline-Rat-Spleen-5d
